CCNA1
Homo sapiens, Harmonizome dataset LINCS L1000 CMAP CRISPR Knockout Consensus Signatures

cyclin A1. The protein encoded by this gene belongs to the highly conserved cyclin family, whose members are characterized by a dramatic periodicity in protein abundance through the cell cycle. Cyclins function as regulators of CDK kinases. Different cyclins exhibit distinct expression and degradation patterns which contribute to the temporal coordination of each mitotic event. The cyclin encoded by this gene was shown to be expressed in testis and brain, as well as in several leukemic cell lines, and is thought to primarily function in the control of the germline meiotic cell cycle. This cyclin binds both CDK2 and CDC2 kinases, which give two distinct kinase activities, one appearing in S phase, the other in G2, and thus regulate separate functions in cell cycle. This cyclin was found to bind to important cell cycle regulators, such as Rb family proteins, transcription factor E2F-1, and the p21 family proteins. Multiple transcript variants encoding different isoforms have been found for this gene. [provided by RefSeq, Jul 2008] (NCBI Entrez Gene Database, 8900)

Link: https://ncbi.nlm.nih.gov/gene/8900
Set type: gene perturbation
Association: gene-gene associations by differential expression of gene A following perturbation of gene B
Measurement: gene expression by L1000 assay

Increased expression (249):
GLUL GATA2 SLC27A2 FGFR3 XPO7 TCTA PRAME RFC5 PROM1 S100P CP CXCL10 ALDH1A1 PTGER4 NTS IFI6 DMAC2L FGF13 CXCR4 CASP2 S100A9 COG7 PTHLH EIF5A EIF5
PMM2 GBP1 STK39 LY6E GSTM3 SDC2 IDO1 GZMB ANGPT1 ASPH SLC24A3 AKR1C3 COCH RELN SPRED2 CXCL12 SRC SQOR S100A8 FAR2 NETO2 KYNU TMSB15A AQP1 GCLC
EFHD1 HEY1 NID2 CHKB VTCN1 CHST2 IFI44L PPP2R3C GSN ERVMER34-1 CFH ZIC1 IFNG AKR1C2 HACD3 SELE CAST CXCL9 ADCY1 GPX2 MNAT1 DHRS9 AKR1C1 PTK2 SLC2A10
CPD GNG4 RAPGEF5 COL3A1 RGCC SLC37A4 B4GALT5 ST18 STEAP1 RAB13 GSR ADGRG6 CA2 CD69 SERPINA6 LEFTY1 WSB2 ADH1C TAL1 RARRES1 CEACAM5 RAB4A CEACAM1 COBLL1 SLC22A4
APOL1 EPS8 AP2B1 DDX42 SEMA6A CRIP1 GLUD2 DHTKD1 LANCL1 DHDDS RIDA PFN2 IQCK LOC730101 DRC9 KIF1B IFITM1 VNN1 EHHADH RPL10 CRABP1 MSMB IVNS1ABP PLCB4 HMGCS1
PWP1 NCALD GRB7 TFDP2 TCN1 IFI27 GLO1 AREG PCCA DCTPP1 PCNA ENPP2 TOX3 CCNF EMC2 GPD1L NUTF2 CENPE DIPK1A TJP2 IDH2 LRRC8B CENPX ESRP1 SEPTIN11
DUSP6 ANXA1 KDELR3 MAGEA3 KLF4 EIF2S3 C11orf71 CLU C8orf33 GPX3 DDHD2 NCBP2 PPP2R5A GLUD1 ADM PKP4 UBE2C TRAPPC4 PXMP2 CDKN1B FXYD3 PCK1 RMDN1 ITCH TMPRSS4
IFT38 PSMB9 CD38 RAB40B MYO1B AK4 PIP4K2C TPD52L2 JAK2 CPE CES1 NBEA KHNYN KLHL23 KIF20A CDC42SE1 PRIM1 ERO1A SULT1C2 KRT23 STUM STOM CD248 RHOB TAF9B
ORM1 VCAM1 RBBP4 GAD1 SLC14A1 HILPDA DCAF16 ERGIC3 HNRNPL PPP3CA AKT3 PRF1 SNRPD3 ADAMTS5 ENSA FXYD2 TSPAN31 DLX5 SIRAL2 UQCRC2 SAMM50 CDC45 CST3 IGFBP5 HMGB3
ACSM3 PLBD1 FBXL12 GLDC TAP1 AP3S1 NME4 UCHL1 MCM6 SULF1 TRIM24 NAB1 ATF4 CRELD2 HERC6 SCAND1 ENTPD1 SMCO4 MAPKAPK5 ZG16 NID1 HGD BBOF1 NDUFS1

Decreased expression (249):
KRT7, ESR1, JCHAIN, MBL2, CXCL14, AMIGO2, MMP7, TNNC1, TMEM45A, PDZK1IP1, FGFR1, CD55, PODXL, RFTN1, SCG5, CLIC5, CHAC1, STXBP2, SLN, LBH, S100A2, PTPRE, SFRP4, LIPG, KRT8,
SCGB1D2, PEG10, RGS4, ID3, TTN, ITGA3, TNNI2, DSP, IL32, KLHL41, LYPD1, ACTA1, CKM, BHLHE41, HOPX, PITX3, UFM1, MOXD1, POU2AF1, HSPB1, CNPY3, GLS, SPOCK2, ACTC1, LIMCH1,
SPINK1, FOLR1, YBX3, NEDD9, CCNA2, RUBCNL, GREM1, TNNC2, MYOT, TSPAN8, KLK5, NNMT, GALNT6, SLC25A4, MYL2, GATA3, IL11, SCGB2A2, HOOK2, TNS3, DSC1, DEGS1, HSPB8, AQP3, CMTM6,
TAGLN, SLC43A3, AKR1B1, FRZB, THBS4, PKP2, OSBPL10, CXADR, RETREG1, CHI3L1, TSC22D1, GNG12, EVI2A, FBP1, NVL, TSPAN12, RAMP1, MYL1, C3, PTN, GLIPR1, CD37, ZDHHC6, CLEC2B, CSRP3,
GAS6, HES1, RARRES2, TNFRSF17, SRPX, MXRA5, TRIM28, TRIP6, MYLK, PPP1R13L, CD44, ENC1, LEF1, TMEM255A, ZMIZ1, C1S, CTSV, MAP7D1, IL13RA2, DES, TGFBI, CST6, RNF6, PLK2, IRF8,
LYN, IL7R, MBNL2, CCR2, AUTS2, COTL1, DOCK9, TCL1A, GATM, GFOD1, CD70, SYNGR2, EFHD2, PAEP, HACD1, SLC1A1, MYBPC2, STK17A, ABCC3, WTAP, LGALS13, ZNF331, ANXA3, MYL11, SMPX,
ITPR3, ZNF91, ID2, TMEM100, SCNN1A, AKAP11, MICU2, ZNF580, CD79A, TACSTD2, SNX7, NR3C1, SLC38A1, PAWR, BPHL, MYO6, DCLK1, CHIC2, MSLN, EDEM1, GNAS, BAG3, IL6, TNNI1, COL17A1,
PMEPA1, SERPINB8, RBM47, CIAPIN1, ABLIM1, LY86, TGFB1, ELF1, LY96, ENO3, MYH2, LCP1, PDGFRA, EFNB2, TPM4, COL4A5, KIF5B, DCK, ST6GALNAC5, TM4SF1, PMP22, GPRC5A, FABP7, APOC1, MET,
HPGD, KRT17, ALDH1A3, FRMD4A, F13A1, MAPKAPK2, AMDHD2, PARP4, SNRNP70, PKM, SLPI, SLC39A8, SLC12A8, ASNS, PLIN3, REC8, CHI3L2, LORICRIN, PPFIBP2, ZFP36L1, RCBTB2, ETS2, MYOZ2, FLRT2, MCUB,
SASH3, GFPT2, ACTN4, WDR6, EEIG1, CALR, IRX5, ARHGDIB, LAMB3, SERPINA5, HOXC6, EPHB6, RBM26, KLF10, PAN2, SLC18A1, P3H2, ZBTB20, PDGFA, ALDH3A2, SAMSN1, EDRF1, ARPC1B, HSPA1A
